Gene set: Profiles Restoration Bap1 Deficient GSE97224 3
Species: Homo sapiens
Database: Enrichr library RNAseq Automatic GEO Signatures Human
Study: GSE97224
Set type: genes differentially expressed between conditions of a GEO RNA-seq study

Up-regulated or higher (250):
AMOTL2, MRC2, DEGS1, LRRCC1, CADM1, TYMS, MGAT5, MAPK8IP2, KNL1, PYGB, NEMP1, ESYT2, NT5E, RRM1, LRP8, COL9A3, MANEAL, FBXO7, NEDD9, TUBB2A, PCSK6, CHPF, GLB1L2, MYL9, NDC1,
DONSON, B4GALT5, COL19A1, LIMA1, CHAF1B, LRP1, CAP2, PCNA, SEMA3B, APP, MEGF8, ADCY3, PLXNB1, TPM4, PDIA4, ADARB1, KITLG, DIAPH1, SUPT16H, RACGAP1, COBL, CNNM2, VLDLR, B3GAT3, SLC29A1,
GJC1, IGFBP2, HSPA5, POFUT1, CLSTN1, CHST3, ITGA6, NUSAP1, OSBP2, PLOD3, FADS1, MCM3, PRLR, HMGB2, SQLE, SPC24, MAPK4, B4GALT6, SEMA5A, GAA, ABHD17B, PAQR4, PTPRF, MATN2, SLIT3,
LRRC75A, EXO1, TLE1, RPS18, SORL1, SVIL, NEURL1B, ESPL1, LAMA4, RPS17, CERK, FAM111B, TGOLN2, LTBP1, MFGE8, MATK, DBNDD2, TSC22D1, SNHG32, RNF145, PTPRM, FEN1, CSPG5, DNAJC3, B4GALNT3,
RFC5, COL18A1, PKMYT1, BAIAP2L2, ILDR2, WDHD1, RPL37A, CLSPN, KIF1A, DTL, CCN2, RPL9P8, ST6GAL1, EEF1B2, LGI2, TOP2A, ANLN, CSPG4, PLXND1, RTN3, GPR37, CRELD2, DHFR, FKBP9, ICMT,
CDC6, ITGB5, IQGAP2, CDK1, NRCAM, SDC1, DAG1, RFC2, PDZRN3, FUBP1, TAGLN2, KCND3, HTRA1, TMEM50B, ANO6, GAS7, RPL3, CDH4, SCRG1, TONSL, BRI3BP, CDC45, RPS6, TRIP13, STAG1,
KLF5, TFDP1, BIRC5, TCF19, STEAP3, DSTN, ENAH, TMED2, CPNE7, MPZL1, E2F1, SLC17A5, MYO19, KIF11, DSN1, FANCI, NRBP2, MAN2A2, HYOU1, RETREG1, NCAPG2, DNAJC9, RAP1GDS1, BMPR1A, RPL12,
LPCAT1, MCAM, CRIM1, TXNDC5, RPL26, PPP2R2C, ATAD2, GRAMD4, MAT1A, SAMHD1, SOX8, SPOCK1, B4GALNT1, SYNE2, MCM7, GPC1, EZH2, CD46, HSPG2, CALU, COLGALT1, AHNAK, LRRC1, ZNF367, UGGT2,
MYBL1, ACTN1, HELLS, CDCA5, KIF26B, POLA2, NCAPD3, REEP1, NOMO2, USP1, MKI67, RRM2, THEM6, EEF1A2, SLC37A4, FAT1, CDH19, DIAPH3, LYPD6, KIFC1, EMP2, ATP6V0A4, WDR76, ASF1B, CARHSP1,
SERPINE2, NECTIN3, ADRB2, FLRT2, TMEM106C, MCM4, ELOVL5, ECE1, UBE2T, SLC20A1, C1orf198, PARP2, ERBB3, NETO2, ST8SIA1, CRLF1, MTHFD1L, XYLT1, ABCB10, JPT2, ENTPD6, FGFR3, CENPU, PDLIM1, NUP210

Down-regulated or lower (250):
PLEKHF2, SARS1, NRBP1, CITED1, FLYWCH1, SNAP23, MAP3K12, IDH1, AHCYL2, ZPLD1, NHERF1, ECM1, KLHDC8B, OSTM1, TLR4, MREG, SNCA, DTNA, MTUS1, ROBO2, SH3BGRL, SLC7A5, MARS1, VAT1, CNTN6,
MVP, TCN2, HYCC1, RAP2B, SMS, TEAD2, GPNMB, FAM184A, CBS, SESN3, WASF3, TRIB2, FAT4, STOM, YARS1, AASS, CD68, TRPM1, KDM5B, PCDH7, SAT1, PLN, MINDY2, CIPC, PELI2,
LIN7A, BCHE, MAP2, GNAI1, TMC6, DDX60L, OCA2, ADD3, PDCD4, ANXA5, FAM13A, ROBO1, ITPKB, TTC8, BAP1, GSTP1, PDE3B, BMF, HBP1, NRG3, APOE, WDR91, KIF21A, DOCK10, RNF144B,
ST3GAL5, RHOBTB1, GM2A, ARHGAP32, HIBCH, ACP5, SQSTM1, RFX3, EMP1, AARS1, EML1, DCT, STK39, LTBP2, RMND5A, STK32A, GBA1, PCLO, NPC2, USP54, GGH, BNIP3L, DYNC2H1, MICAL1, C1QTNF3,
TARS1, MYH14, RAPGEF4, WDR17, TDRD3, IL33, SGK1, NUPR1, FTL, CCND1, TRIM16, SERPINF1, IGSF11, HSD17B14, POLR3G, SLC45A2, FAH, ETV4, PDE3A, ATP10D, GPRIN3, TSPAN6, LAPTM4B, PLEKHA2, PMEL,
FSTL1, LONRF2, TSPAN10, PLEKHA8, ASNS, PLP1, CTSZ, SEC14L5, TUBA1A, SDCBP, EPB41L5, GMPR, NCALD, PKIA, NQO1, ZC2HC1A, SESTD1, STXBP1, DMXL2, WDFY2, FN1, AKT3, GARS1, SEL1L3, PIK3C2A,
MTURN, NEU1, RAB27A, SLC39A6, SYBU, DOK5, ZNF462, WDR19, MAML2, C1orf115, SEMA6A, FTH1, CAV1, ARHGAP24, QPRT, CHST9, LRRC39, PFKM, SEZ6L2, FBXO32, TUBB4A, PDE5A, DIPK1A, MAP3K5, TBX2,
GYPC, EDNRB, MET, ATP1A1, SEMA6D, C21orf91, EVL, ETS2, ARHGAP42, BIRC7, TAB3, SLC7A11, KIF3A, MYO1D, MSC, ATXN1, SLC24A5, HLA-DMA, RNF19A, TBC1D7, CUL7, HMOX1, ANKRD11, CARS1, KREMEN1,
CRISPLD1, DSTYK, CD63, SNAI2, CRTAC1, GJA3, ETS1, ZNF217, JUP, NARS2, GLMP, HDAC9, RNLS, OLFM1, CCSER1, CHSY3, TC2N, PRCP, MYEOV, SOAT1, C1QTNF3-AMACR, CD81, MEGF9, CDH1, APC,
ZNF106, ANXA2, SLC18B1, SERTAD2, BAZ2B, ARHGEF40, PLXNC1, ST7, TYR, ANTXR1, FRMD3, C1QTNF6, STXBP5, UGCG, WBP2, TYRP1, CKMT2, ATP6V0A1, KCNJ13, ACSL1, KIAA1191, GAPDHS, CDH7, EGFL8, ACADSB
